# Differentially Expressed Insoluble Proteins In Hippocampus Of 12 Wk R6/2 Mice PXD004973

Organism: Homo sapiens
Source: Enrichr library HDSigDB Human 2021
Set type: gene signatures collected for Huntington's disease research
Resource: https://www.hdinhd.org/

Genes (156):
ATP6V1A, LAMC3, LCP1, SCAMP1, MCAT, MX1, ATP1B1, RFC3, BEGAIN, MAP3K12, ZDHHC8, XPO7, BASP1, MACF1, DACT3, RPS3, RPS27A, SYP, ALS2, PABPC3, UBA52, OPA1, RPL23A, KIF3B, SPCS2,
SEPTIN2, PRRC2A, NUMA1, API5, GPD1, TANC1, APEX1, ARGLU1, LAMA2, ROCK2, FAM32A, ADCY9, BRWD1, SLC4A4, RPS14, EEF1D, NPM1, MEGF10, GPAM, MAP6, CHD4, ARHGDIB, MTMR10, PPP3CA, HERC2,
MAP7D2, CLCN4, AP1M1, TLR8, ACVR1B, MAP3K6, KRT35, PABPC5, SMARCC2, RPL26, AP2S1, GPI, WDR7, MDH2, MARS1, SUPT6H, PML, DNM1, KIFC3, VDAC3, ATP5F1A, ERC2, TAOK3, OSBP, AGAP2,
RPL5, ARVCF, SPTBN4, PGK2, PYGB, BRSK1, MTCH1, MDH1, ATP4A, RELN, CAMSAP3, EIF4G1, NSF, CHD2, SHANK3, SAMHD1, MAP3K15, MAP2K4, HSPA8, BCAR1, TLN2, SRCIN1, DES, RNPS1, MX2,
PAFAH1B2, IGBP1C, ALB, STEEP1, CCT4, VPS26B, SLTM, GAPVD1, SNRPD2, ALCAM, IGBP1, H1-5, PHIP, ARHGAP44, PLLP, CIT, TRPC4AP, MRE11, VPS35, UBB, ATP6V1B2, ATP1A3, RBBP7, GNL1, CLTC,
RPS18, RASA3, ACO2, RAC1, ZNF827, CDH15, RPL10A, PABPC1L, SPEG, PIGB, CDYL2, GPRASP1, TAOK1, PABPC1, UBC, SRGAP3, EPRS1, LAMB2, TRA2A, PGK1, CENPV, KRT33A, EIF4G3, RPL26L1, CACNG8,
SLC25A5, VIM, EEF2, AP1M2, INPP5J, STUM
